CPC012 ASC 24H-BRD-K94991378-10.0
Homo sapiens, Enrichr library LINCS L1000 Chem Pert

Set type: genes differentially expressed after treatment with a drug or compound
Resource: https://clue.io/

Up-regulated or higher (20):
- ALG8 (ALG8 alpha-1,3-glucosyltransferase)
- ANXA2P1 (annexin A2 pseudogene 1)
- CEP104 (centrosomal protein 104)
- DICER1 (dicer 1, ribonuclease III)
- DKFZP434A062 (uncharacterized LOC26102)
- DLGAP2 (DLG associated protein 2)
- DSN1 (DSN1 component of MIS12 kinetochore complex)
- DUSP3 (dual specificity phosphatase 3)
- FOXC2 (forkhead box C2)
- HDGFL3 (HDGF like 3)
- HSP90B1 (heat shock protein 90 beta family member 1)
- HSPH1 (heat shock protein family H (Hsp110) member 1)
- HUS1 (HUS1 checkpoint clamp component)
- IGHM (immunoglobulin heavy constant mu)
- KCNF1 (potassium voltage-gated channel modifier subfamily F member 1)
- KLHL26 (kelch like family member 26)
- MELK (maternal embryonic leucine zipper kinase)
- NRTN (neurturin)
- STK38 (serine/threonine kinase 38)
- ZNF586 (zinc finger protein 586)

Down-regulated or lower (7):
APOC4 GZMK AP1M2 CORO1A BCR IKBKE ASGR2
